Organism: Homo sapiens
Source: Enrichr library LINCS L1000 Chem Pert
Set type: genes differentially expressed after treatment with a drug or compound
Resource: https://clue.io/

Up-regulated or higher (64):
- AGK (acylglycerol kinase)
- ALDH3A2 (aldehyde dehydrogenase 3 family member A2)
- AP1M2 (adaptor related protein complex 1 subunit mu 2)
- APOA1 (apolipoprotein A1)
- ARHGAP19 (Rho GTPase activating protein 19)
- ASAP2 (ArfGAP with SH3 domain, ankyrin repeat and PH domain 2)
- ATP2B1 (ATPase plasma membrane Ca2+ transporting 1)
- ATP6V1E1 (ATPase H+ transporting V1 subunit E1)
- AURKA (aurora kinase A)
- B4GALT7 (beta-1,4-galactosyltransferase 7)
- BCR (BCR activator of RhoGEF and GTPase)
- BHLHE40 (basic helix-loop-helix family member e40)
- BLTP1 (bridge-like lipid transfer protein family member 1)
- BRD3OS (BRD3 opposite strand)
- CALU (calumenin)
- CEP76 (centrosomal protein 76)
- CPD (carboxypeptidase D)
- CYTH1 (cytohesin 1)
- DTNA (dystrobrevin alpha)
- DTX2 (deltex E3 ubiquitin ligase 2)
- EAPP (E2F associated phosphoprotein)
- EDRF1 (erythroid differentiation regulatory factor 1)
- ENPP1 (ectonucleotide pyrophosphatase/phosphodiesterase 1)
- FERMT2 (FERM domain containing kindlin 2)
- FTSJ1 (FtsJ RNA 2'-O-methyltransferase 1)
- FZD2 (frizzled class receptor 2)
- GLRX (glutaredoxin)
- HFE (homeostatic iron regulator)
- HOMER2 (homer scaffold protein 2)
- HTRA1 (HtrA serine peptidase 1)
- HUS1 (HUS1 checkpoint clamp component)
- IFT74 (intraflagellar transport 74)
- IGF2R (insulin like growth factor 2 receptor)
- KAT7 (lysine acetyltransferase 7)
- KHDRBS3 (KH RNA binding domain containing, signal transduction associated 3)
- KIF22 (kinesin family member 22)
- KLK13 (kallikrein related peptidase 13)
- KNL1 (kinetochore scaffold 1)
- LIPA (lipase A, lysosomal acid type)
- LSM14A (LSM14A mRNA processing body assembly factor)
- MAB21L1 (mab-21 like 1)
- MAGI1 (membrane associated guanylate kinase, WW and PDZ domain containing 1)
- MTERF3 (mitochondrial transcription termination factor 3)
- MVB12B (multivesicular body subunit 12B)
- NEU2 (neuraminidase 2)
- NOX4 (NADPH oxidase 4)
- NPAS1 (neuronal PAS domain protein 1)
- NPC1 (NPC intracellular cholesterol transporter 1)
- NPM1 (nucleophosmin 1)
- NPR1 (natriuretic peptide receptor 1)
- NR2E3 (nuclear receptor subfamily 2 group E member 3)
- PIGF (phosphatidylinositol glycan anchor biosynthesis class F)
- PRDX4 (peroxiredoxin 4)
- PRNP (prion protein (Kanno blood group))
- PRY (PTPN13 like Y-linked)
- PTPRC (protein tyrosine phosphatase receptor type C)
- PVR (PVR cell adhesion molecule)
- RAB27A (RAB27A, member RAS oncogene family)
- SH3BP5 (SH3 domain binding protein 5)
- SYNRG (synergin gamma)
- TAOK2 (TAO kinase 2)
- TBC1D1 (TBC1 domain family member 1)
- WASHC3 (WASH complex subunit 3)
- ZNF451 (zinc finger protein 451)

Down-regulated or lower (65):
- TEX41 (testis expressed 41)
- CPNE3 (copine 3)
- AMZ2 (archaelysin family metallopeptidase 2)
- ITGA10 (integrin subunit alpha 10)
- ZNHIT2 (zinc finger HIT-type containing 2)
- ELAVL1 (ELAV like RNA binding protein 1)
- IL27RA (interleukin 27 receptor subunit alpha)
- CCL5 (C-C motif chemokine ligand 5)
- CRY2 (cryptochrome circadian regulator 2)
- MFNG (MFNG O-fucosylpeptide 3-beta-N-acetylglucosaminyltransferase)
- CD40 (CD40 molecule)
- ESRRA (estrogen related receptor alpha)
- EHMT1 (euchromatic histone lysine methyltransferase 1)
- GAPDH (glyceraldehyde-3-phosphate dehydrogenase)
- C6orf62 (chromosome 6 open reading frame 62)
- ASB4 (ankyrin repeat and SOCS box containing 4)
- CD7 (CD7 molecule)
- ZNF79 (zinc finger protein 79)
- CAPRIN1 (cell cycle associated protein 1)
- CMPK1 (cytidine/uridine monophosphate kinase 1)
- APOE (apolipoprotein E)
- ATN1 (atrophin 1)
- ZNF783 (zinc finger protein 783)
- CAPNS1 (calpain small subunit 1)
- ZNF787 (zinc finger protein 787)
- MELK (maternal embryonic leucine zipper kinase)
- ATP9A (ATPase phospholipid transporting 9A)
- GAR1 (GAR1 ribonucleoprotein)
- ADGRB3 (adhesion G protein-coupled receptor B3)
- AGO2 (argonaute RISC catalytic component 2)
- AMT (aminomethyltransferase)
- PPAT (phosphoribosyl pyrophosphate amidotransferase)
- PTK2B (protein tyrosine kinase 2 beta)
- LPAL2 (lipoprotein(a) like 2 (pseudogene))
- ZNHIT3 (zinc finger HIT-type containing 3)
- TMEM258 (transmembrane protein 258)
- CCDC177 (coiled-coil domain containing 177)
- ADAMTS2 (ADAM metallopeptidase with thrombospondin type 1 motif 2)
- CD33 (CD33 molecule)
- C6orf120 (chromosome 6 open reading frame 120)
- ITGB5 (integrin subunit beta 5)
- FUBP1 (far upstream element binding protein 1)
- PAFAH1B3 (platelet activating factor acetylhydrolase 1b catalytic subunit 3)
- AFF1 (ALF transcription elongation factor 1)
- DNTTIP2 (deoxynucleotidyltransferase terminal interacting protein 2)
- AKR1C1 (aldo-keto reductase family 1 member C1)
- ZNHIT6 (zinc finger HIT-type containing 6)
- CENPM (centromere protein M)
- MSX1 (msh homeobox 1)
- CD8B (CD8 subunit beta)
- TMA16 (translation machinery associated 16 homolog)
- BCL2 (BCL2 apoptosis regulator)
- DKC1 (dyskerin pseudouridine synthase 1)
- IL16 (interleukin 16)
- BABAM2 (BRISC and BRCA1 A complex member 2)
- FGA (fibrinogen alpha chain)
- OPLAH (5-oxoprolinase, ATP-hydrolysing)
- IARS2 (isoleucyl-tRNA synthetase 2, mitochondrial)
- GNG11 (G protein subunit gamma 11)
- KIF5C (kinesin family member 5C)
- FPGS (folylpolyglutamate synthase)
- DPM2 (dolichyl-phosphate mannosyltransferase subunit 2, regulatory)
- CEP170 (centrosomal protein 170)
- APRT (adenine phosphoribosyltransferase)
- STX1A (syntaxin 1A)

Gene list: CPC006 NCIH596 6H-cyt997-1.0
